Organism: Homo sapiens
Source: Enrichr library RNAseq Automatic GEO Signatures Human
Set type: genes differentially expressed between conditions of a GEO RNA-seq study

Up-regulated or higher (250):
ACLY, ADAMTS15, ADAMTSL4, ADARB1, ADCY3, ADRA2C, AHCY, ALG2, ALG3, ALOX5AP, AMIGO2, APOB, APOD, ARL2BP, AVPI1, B4GALT1, BASP1, BPNT2, BSCL2, BTG1, C1orf21, CAB39L, CABCOCO1, CALU, CCL8,
CD226, CD248, CD83, CDC25B, CDK18, CEP126, CFD, CGA, CHD9, CHGB, CHST2, CHST7, CHSY1, CLDND1, CMIP, COG6, COL15A1, COL4A5, COL5A1, COL5A2, COLEC12, COMP, CREB3L2, CREG1, CRELD1,
CRISPLD2, CRTC3, CSF3R, CUX1, DERL1, DMD, DNAJC1, DNER, EEF2K, ENPP1, EOGT, ERBIN, ERMP1, ERP44, ERVMER34-1, F3, FAH, FAM13C, FAM167A, FAM89A, FGF11, FKBP5, FNDC3A, FOSL2, FSTL3,
GALNT2, GARNL3, GASK1A, GCLC, GCLM, GPD1L, GPX7, HCN2, HDAC4, HIF1A, HS6ST1, HSD11B1, HSPA2, ID3, IGF1, IGFBP4, IL15, IL1R1, IRS2, ITPR1, KCNE4, KCNK3, KCTD12, KCTD7, KLF9,
KSR1, LAMB2, LANCL2, LDLR, LITAF, LMLN, LMO3, LMO4, LPA, LPAR1, LPCAT3, LRFN4, LRP12, LRPAP1, LYPD6, MAMLD1, MAOA, MAP7, MCC, MCFD2, MCUR1, MEIS1, MGST1, MOGS, MORF4L2,
MRTFA, MT1F, MYC, MYCL, MYOCD, NACC2, NAGLU, NALF1, NEFM, NFIL3, NIPAL2, NLRX1, NOAZFP, NOMO1, NOMO2, NTRK1, NUCB2, OGFRL1, OMD, ORAI3, OTULINL, P4HA2, P4HA3, PABPC1L2A, PARM1,
PAWR, PC, PDE4D, PDE7B, PDE8A, PDGFRA, PDIA5, PEMT, PER1, PIK3R1, PLBD1, PLBD2, PLEKHG3, PLPP3, PODNL1, PPFIA3, PPIC, PPP1R12A, PPP2R1B, PROK1, PRPS2, PTPRU, PWWP3B, PYGL, RAMP1,
RASD1, RASL10B, RASL11B, RBM24, RELL1, RGS2, RHOB, RNF182, RORB, RP11-177B4.1, RPN2, RYBP, RYR2, SAT1, SCAP, SCARA5, SCML1, SEC11C, SEMA3B, SERPINA3, SETD7, SGTB, SIDT2, SIK2, SLC10A3,
SLC24A3, SLC2A10, SLC2A8, SLC30A5, SLC37A3, SLC39A6, SLC7A2, SMYD3, SPATS2L, SPTSSA, SRGN, SRPRB, SST, SSTR1, STAT5A, STAT5B, STIM1, STXBP2, SULF2, SUMF2, TBC1D2B, TBL1X, TCEAL1, TENT5A, TFPI,
TIMP3, TIPARP, TMEM132B, TMEM254, TMEM37, TMEM45A, TMT1A, TNFAIP3, TOB1, TRPC4, TSC22D3, TSKU, TUBA3E, USP46, VTN, WHRN, WNT2B, WNT4, XBP1, ZBTB16, ZCCHC17, ZFAND1, ZHX1, ZNF331, ZNF503

Down-regulated or lower (249):
ELK3 STARD4 CLDN11 PGAM1 ABHD17C RASGRF2 EGR1 COL8A1 HMGA1 VASH2 LFNG EGR2 DYRK2 TCF3 MYO1D SACS MEX3B CCNA2 PALLD TRAK2 ANLN SMARCB1 PPP2R3A NAB2 METTL9
GTSE1 AFAP1L2 NRAS MCM10 ZNRF1 ARHGAP31 SPCS3 DTL GNPTAB CENPU KNL1 SLC38A2 KBTBD2 GAS2L3 ETS1 S1PR1 FOXN3 DIAPH3 KIF14 FRY PAMR1 FOXM1 FHOD1 CCND1 KLHDC3
GRIK2 GDF11 HIP1R WLS FMNL3 ZNF711 MELK DACH1 DLGAP5 FHOD3 PLEKHA4 TPX2 CBX5 MSANTD3 IQGAP3 CBX1 KLF12 TNFRSF21 CSRP2 EVA1A NIN GPR153 EIF5A2 BMERB1 IQGAP2
LRRC17 MCM7 IFIT2 TP53INP1 ABCA6 EGR3 THBS1 HDAC5 OXR1 CDK19 TK1 TANC1 TTK HIC1 MYO10 RICTOR ATP8B1 CMTM3 KIF23 CERKL TAGLN2 SALL2 H3-3B FZD7 SSBP4
ARHGAP42 TROAP HK2 PHLDA2 STRADB ANK2 N4BP2 TRERF1 TEAD2 TULP4 RRM2 BMF NRIP1 CKAP2L LMNA TET1 ITGB8 RTKN2 SYNJ2 RARB PLS3 CLSPN FOXP4 ITGA4 CCN1
LBH FMN2 INSIG1 CCNJL SRGAP1 PLCG1 MCL1 SHCBP1 LDB1 SYT14 TMEM132A PRR11 FMNL2 MEX3A PLK1 ZNF217 NREP VDR VASH1 DDAH2 PLEKHA8 DAB2 PTTG1 CTSK CALHM5
ADM OAZ2 MCM5 UHRF1 TMSB15A MTSS1 KIAA1217 UGCG F2R RECK SMARCC1 PALM2AKAP2 BUB1 MYH9 SCN5A KIF20A TRIM59 STMN1 AJUBA NFE2L3 FOXP1 FHL3 PGPEP1 ARNT2 GBP4
MAP3K7CL NUSAP1 THRA ARVCF MMP1 GALNT7 TMPO POSTN GEM EZH2 PRC1 ZNF436 GNG12 GAB1 TNFRSF12A LMNB1 SPRED1 MAN1A2 TNFRSF19 CARD10 CEMIP WEE1 GLCE HMGB3 MB21D2
TRIP13 RUNX2 VAT1L PPFIBP2 HECTD2 SKA3 HMGB2 MKI67 CENPF CAMK4 ANXA11 ARMC9 TUBA1B CLIP2 MINDY2 TNS3 CEP55 AK5 NMT2 FGD4 TUBA1A C5orf24 SKIL HRH1 HEG1
ADGRB2 SAMD14 SYTL5 RHOBTB1 DPYSL3 MMP11 ARL5B PIP4K2A PIMREG PRELP DCHS1 TIMP2 MYO1B NR2F1 WNT2 ASPM FNIP2 SH2B3 FGF9 MYBL2 TENT5C ZCCHC14 BUB1B KDM1B

Gene set: Progesterone Foxo1-Dependent Decidualized Endometrial GSE94036 3
Study: GSE94036
